# IP6K1

Organism: Homo sapiens
Source: CM4AI KOLF21J CRISPRi Gene Perturbation Atlas, Harmonizome

Up-regulated genes (259):
A1BG, ABCA8, ACTG2, ADAM18, ADAMTSL5, ADH1A, AMZ1, APOA2, APOA5, ARFGEF3, ARL6IP1, ASRGL1, ATG10, ATP8B2, AWAT1, B4GALNT2, BCL2L15, BFSP2, BPIFB1, BSX, C19orf25, C1QL1, C1QL2, C7orf25, C8orf89,
C9, CABS1, CACNG1, CACNG4, CCDC197, CCDC27, CCDC61, CCNB2, CD72, CDCP1, CEP152, CFAP97, CFHR4, CGNL1, CHMP5, CHRNG, CIDEA, CISH, CLDN9, CLEC18A, CNGB1, CNR1, CNR2, COL20A1, COL4A1,
COL5A2, CORT, CPN2, CREB3, CRH, CROCC2, CRYAA, CRYBB2, CTXND1, CXCL16, CYP4F12, DDX54, DIS3L, DNAH12, DNAH8, DNAI7, DNMT3L, DRP2, DSG3, DUSP29, DYNC1I1, DYRK1A, EDN3, EGFR, EIF4B,
ENTHD1, ERCC5, ETV3L, EXOC1L, EXOC3L1, F2, FAM240A, FAM240C, FBXL19, FBXO47, FMR1NB, FN1, FNDC9, FOXN4, FSHR, GAMT, GBA3, GDA, GFRA4, GJA3, GMFG, GNLY, GOLGA6B, GOLGA6L9, GPATCH3,
GPR150, GPR85, GPRIN3, GRM5, GSTA2, GTF2F2, HBZ, HES2, HGD, HIC1, HIGD2B, HKDC1, HLA-DQA1, HTR1F, IL1R1, ITGAV, IZUMO4, KCNE2, KCNE4, KCNS1, KCTD5, KLHL1, KRT17, KRTAP10-11, LEKR1,
LIPF, LOC107986837, LOC122526780, LPAR5, LRRC15, LRRC31, LRRC32, LRRC38, LRRC74A, LURAP1, MAGEA10, MAGED4B, MAT2B, MBD3, MIA, MMP10, MMP12, MPIG6B, MRAS, MROH5, MS4A4A, MST1, MSX2, MUCL1, MYEOV,
MYO1G, MYOCOS, NAALADL1, NECTIN4, NIPAL4, NNMT, NPIPB4, NPIPB7, NUS1, NXPH3, NYX, OAS2, ODAD2, OPA3, OR2A7, OR52N2, OR52N4, OR56A4, ORM2, OTP, OXT, PATE4, PAX3, PAXBP1, PCDHA11,
PCDHGA2, PCDHGA4, PDCD1, PGA5, PLCD4, PLPP1, POLR2L, PPP1R27, PPP1R3A, PPP1R3G, PRDM10, PREPL, PRLR, PSG9, PTH, RABL2B, RADIL, RAET1G, RESP18, RHCG, RHOJ, ROPN1L, RPL14, RTP1, S100A3,
SAYSD1, SCP2, SDK2, SELP, SEPTIN2, SERPINB2, SGMS1, SHBG, SLC22A13, SLC40A1, SLC9A3, SLCO2B1, SMIM5, SOX14, SOX18, SPACA5, SPDEF, SPIDR, SRP14, SRSF9, SST, TAAR1, TAF9B, TAS2R5, TBC1D10C,
TBCK, TBX1, TEX48, TEX53, TFPI2, TGM3, TLCD2, TMEM123, TMEM139, TMEM212, TMEM40, TMEM50B, TNC, TNFSF10, TPSB2, TTC36, TUBA3D, UBQLN1, UGDH, UGT1A5, UNC13C, UNCX, UPK1B, UTS2B, VAPA,
WDR97, WNT7B, YARS2, ZC3H11B, ZFP2, ZNF285, ZNF286A, ZNF397, ZNF438
